BRD-K06926592_-666_MCF7_6.0_h_10.0_um
Homo sapiens, Harmonizome dataset LINCS L1000 CMAP Signatures of Differentially Expressed Genes for Small Molecules

Set type: small molecule perturbation
Association: gene-small molecule associations by differential expression of gene following small molecule perturbation
Measurement: gene expression by L1000 assay

Increased expression (64):
1060P11.3, ADGRG2, AKR1C1, AKR1C2, ALOX5AP, ATP1B1, ATP2B1, BLVRB, CA1, CBLB, CCL5, CPA3, CYP1B1, CYP4B1, DEFB1, ETV1, FBLN1, FOXO3, FTH1, GULP1, HBD, HMOX1, HOXA5, HOXB2, HSPA6,
HSPB8, IFI44L, IGF2BP3, IGFBP3, IGHD, IGKC, KAZN, KLHDC2, LIMCH1, LPAR1, LRRC17, LXN, MFAP4, MYC, NAMPT, NQO1, NRIP1, PBX1, PDE10A, PFN2, PGD, PLPP3, PRDX6, PRKCD, RAP1GAP,
RGS1, RGS2, SCYL3, SEL1L3, SFRP4, SKAP2, SLC7A11, SLIT2, SMAD3, SST, TNFAIP2, TSC22D3, TSKU, TUBB2B

Decreased expression (31):
GNAS, ZW10, SCGB2A2, FHL1, FABP1, PTGER4, THBS1, CADM1, SPDEF, NR4A3, IGFBP5, HMGCS1, MT1HL1, CLDN3, TUBA1A, ID4, VSNL1, APOD, TNC, RAB31, NTRK2, MT1E, MT1F, SCN3A, MT1X,
CXCL12, DLK1, MAGEA3, MAGEA6, MAGEA12, CDH2
